Organism: Homo sapiens
Source: Harmonizome dataset Tahoe Therapeutics Tahoe 100M Perturbation Atlas
Set type: drug perturbation
Association: gene-drug perturbation associations by differential expression of gene following drug perturbation
Measurement: gene expression by RNA-seq

Increased expression (100):
ERO1A, GAPDH, TMSB4X, MINDY2, EML4, NAMPT, ZNF292, ADAM10, TJP1, RTN4, TXNRD1, PABPC1, RHOA, GOLGA4, SSBP2, ANXA1, QKI, KDM3A, CCNL1, NFAT5, KMT2E, RBPJ, WAC, CITED2, TXNIP,
PCBP2, EIF4A2, EZR, ITGB1, XPO1, HSP90AB1, NBAS, NCKAP1, ZFAND3, SQSTM1, JMJD1C, CDC73, RNF145, RLF, IBTK, HSPD1, MEF2A, SETD5, POTEF, FXR1, PPP2R2A, CHD1, EEF1A1, KDM6A, EEF2,
PKM, LUC7L2, NUP58, USP3, DSTN, ADAM9, HSP90B1, STRN3, HEATR1, RIOK3, HNRNPD, PDS5B, ASXL1, UBR5, STAG2, PIAS1, RAB6A, TMF1, TFG, TOP2B, ACTR3, RICTOR, ARL15, MLLT10, GOLM2,
TAX1BP1, HNRNPA1, TBK1, SNX9, LRRC58, PHC3, UBA6, DHX15, DENND4A, SPAG9, TAOK1, CNOT6L, SEC23A, RAD21, TP53BP1, ARHGAP12, PLK2, YTHDC1, RBMS2, RCOR3, SRP54, TPD52, FOXN2, PDE8A, MKLN1

Decreased expression (100):
PTMA, TPT1, RPL35A, B3GALT1, PDE4B, NPAS2, CPED1, RBMS3, SLC1A3, RPL9, INPP4B, RPL37A, AHNAK, IMMP2L, PRELID2, RPS3, RPS12, MYO5C, RPL23, BMP10, RFC3, RPLP2, RPL26, RPS8, TAS2R14,
RPL11, CACNB4, FLNB, UNC13A, RPS27A, RPL36, RPS13, TOP2A, GBE1, TMSB10, TTC28, RPS25, NAV2, RPL31, ASCC3, GLI2, MTHFD1L, VCL, RPL12, ASPH, NUCKS1, MKI67, RPS24, TUBB4B, TM4SF1,
RPS6, EXT1, TTC3, ARL6IP1, AGAP1, RPLP1, RAD51B, DIAPH3, RRBP1, FHIT, SEMA3A, MT2A, PATJ, FUS, TEAD1, MACROD2, CCND1, INTS6, PPP6R3, CENPE, SMC4, RPS19, PDE4D, NBEA, HJURP,
HNRNPA2B1, MAPK8, GLI3, MYOF, TCF7L2, RPS17, TBC1D22A, HSPA5, EEF1D, NFE2L2, S100A4, SLC5A3, MYL12B, CAMTA1, LRPPRC, MSI2, ENO1, ACTN4, CAMKMT, GSE1, CLTA, SERPINB6, ZMYND8, ENO2, NSD2

Set: Resveratrol_SNU-1
Resveratrol perturbation in SNU-1 cell line (Tahoe Therapeutics)
